naltrindole-hcl
Homo sapiens, Harmonizome dataset LINCS L1000 CMAP Chemical Perturbation Consensus Signatures

Set type: small molecule perturbation
Association: gene-small molecule associations by differential expression of gene following small molecule perturbation
Measurement: gene expression by L1000 assay

Increased expression (373):
PTPN18, MNAT1, CIAO3, NEURL1, RHOBTB1, SLC4A1, SOX5, IREB2, GYPC, GPATCH1, TBP, TPSAB1, MT2A, SMG9, BCL7A, CUBN, TRAPPC6A, TCF21, SERPINB8, PRLR, TAOK3, APOM, TAL1, SLC22A14, KDM8,
DOK3, PFKL, TCIM, ANKMY1, NRGN, HMGCS1, ABI1, MVD, TGFB3, PTH1R, GAB1, RHOA, HBD, PPARG, COPZ1, TICAM1, PHYH, FRMD4A, CEACAM4, PAIP1, GTF2F2, ALAS2, SLC22A6, GOLIM4, ZNF771,
TRIM58, HMG20A, VEGFD, SNCA, FCGRT, MOXD1, CDKL5, MFNG, CTSE, ENTPD5, TMEM100, HCLS1, EZR, EPB42, FLRT3, PRDM4, RMND1, TPSD1, ST7L, CACNB1, EGFL7, UBE3B, CLIC5, ANKRD40, R3HDM2,
RAB11A, TUBB1, TIPRL, GNB1, VILL, SIRT6, RHBDD3, CDIP1, MCTP1, PARVB, PCDH17, DPYS, STXBP2, CD320, LSM14A, CDH4, TBX19, ANO3, SMS, FTCD, SLIT2, ANKRD28, ARHGEF15, ABL1, ARHGAP24,
DMTN, RAPSN, CDC42EP2, RAB11FIP5, ARPC3, MAP7D3, PTPRB, OSBPL10, HABP4, PLG, GP9, STARD3, ARID5B, NHERF4, MYO10, PLEKHF2, FMNL1, LRP6, DDN, NDUFS6, USP12P1, FAM20B, SPTBN4, DRD2, CLDN18,
SLC22A17, XAB2, PGC, AHSP, VPREB3, MT1H, PROP1, CRYL1, LYRM4, PKD2L1, KANK1, ALPL, CEND1, TCL1B, FRY, SIPA1L3, SLC38A1, CCNT1, FDPS, SLC7A9, HOXA11, ATP5MC2, SLC6A4, ACVR2B, NFKBIB,
ATP7A, NDNF, ZMAT5, RUSF1, CCNP, SOX11, FGF9, KCNN1, PSMD13, KANSL1L, ZNF593, AMBN, HIGD1B, TEK, HPD, CYRIA, LENEP, B3GAT1, EMP1, GNRH2, ST20, ASAH1, ATXN10, GRM2, RHOBTB2,
ASMTL-AS1, TRPM4, SIRT3, TLX1, MAP3K7CL, ABCC6, GPC3, MAP4K2, MTSS1, KIF17, SMIM7, MVK, LTBP1, CAPNS1, HPS4, UMOD, ADIRF, PLEKHM1, EMCN, EHD3, PZP, WNT6, TSR2, SFTPC, GAST,
ATP8A2, MED16, SCN2B, MTARC2, MT1G, TBXA2R, NFYC, TBX4, TBC1D22A, PCDH12, B3GNT4, FOXN3, SULT1C2, EVX1, SP2, WBP4, FBXL7, HOXB1, PIAS4, SNRPF, SFTPD, NBL1, PDGFC, RAB14, FGF1,
TLR4, BICDL1, DENND6B, CPQ, SYT1, S100G, TCTN2, UQCRB, BLVRB, SLC22A2, MSL2, SF3A2, GPER1, GJB1, GLUD1, IRAG2, ZNF215, TSPAN9, TOR4A, RAB5B, IFITM2, SSTR4, PCDHGA9, CA5B, ANKRD26,
HDC, TMEM209, DDX54, CDK6, AQP4, ALDH4A1, CA11, SLC22A8, ATP8B4, YJU2B, SNRPA, SLC16A4, DDX11, GPALPP1, EDNRB, NPRL3, CXCR1, TRIM10, S1PR1, XK, PTER, COL9A1, SLC27A2, TCF12, MKS1,
ANTKMT, PXMP4, TSPAN14, RPAP2, ORAI3, TEAD1, GSAP, GSK3A, DBF4B, NELL1, ABHD8, DENND2A, ITIH1, CPLANE2, LSAMP, ARL6IP4, HPX, TMEM131, CHRM4, TCN2, PRDM1, MT1X, SLC11A1, C7, MT1HL1,
TMEM147, ERCC1, CERS4, SPART, PENK, IL10RA, ANK2, GFRA3, SPAG4, DECR2, GSTA4, ANG, NCKAP1L, PAPPA2, HEYL, CHRNB2, PLCG2, VAMP4, ALG12, PGLS, CHRNA1, TEX11, ZHX2, PLK1, QRSL1,
SLC3A2, CES1, APOH, TFCP2L1, RAB4B, MTMR11, MRPS31, DNAJA3, NFATC4, CSRP2, NMRK1, KCNA4, CAPN6, KLF15, TPSG1, PRF1, SCGB1A1, ME1, ZFP30, RNF10, MPPED1, KSR1, LMAN1L, PARP16, G6PC1,
UNKL, NINL, TMEM260, ERICH1, ZNF253, MEFV, XAF1, PAQR4, SYN3, FCER1G, PEX2, C5orf22, RPS17, IFIT3, KCNC2, TINAGL1, RBM48, TNC, RBM12B, HSPBP1, VPS33A, CCDC59, PAH

Decreased expression (335):
POLR1C, HBE1, PPP1R13B, COQ8A, PGAM1, DCUN1D4, TRMT44, CASP10, TOR1B, CHPF2, NCOA3, P4HA2, RARS1, RAVER2, FAM163A, DPY19L1, KIF2A, NPRL2, FRK, PAXBP1, DNASE2B, FOS, EZH2, CCR7, CBFB,
PREPL, ATF1, SOX30, FAT2, KATNB1, PHC1, SPEN, ABCC10, MARCHF6, IL3RA, BCL2, NEUROD1, OPN3, MAP7, KIF13A, VIP, RPS19, SREBF1, PCDHA2, SPSB1, ADAM5, KLK13, MTREX, NPY2R, DENND1A,
GSTT1, USP25, MTMR1, GCG, METTL3, DDIT3, STAT5B, SERPINB4, TUBA1B, CFAP44, SSX7, FAM13B, METTL17, SH2D3C, IAPP, CCDC181, DAZL, GEMIN4, TDRKH, EPHA7, GAN, MAGEB3, HLTF, HNRNPAB, SLCO5A1,
TWNK, ITGAV, LRPPRC, TRMT9B, POGLUT2, HOXC4, STAU1, CHST11, ZXDB, TSNAXIP1, MAGEC1, RGS17, TMEM51, SPO11, PCMTD2, DYRK2, IL1B, SERPINB9, PAX4, ANKRD6, MMP15, PLEKHA6, GPR22, CD1A, CAMSAP1,
TOR1A, PURG, RBM25, LINC00939, PCGF3, SOX3, DDX21, GALNT12, TRAT1, WDR91, CAND1, MAP3K1, CRYBG2, HSF2BP, RPL18, DLD, CALCR, COX4I1, ST8SIA1, MEA1, PIWIL1, PGCKA1, RAB27B, PIK3C3, EPHX3,
CSE1L, PSMA7, TAF7, ZNF365, MAGI1, NME8, TDRD1, PPP2R2D, BMP15, PDGFRL, ZNF37BP, PGK2, CT62, COG4, SEPTIN7, ZNF235, PUM1, FBXO11, MDN1, UBE2Q1, UNC119B, POLG2, VAMP1, EIF2B2, PCYT1B,
ZIC3, HTRA2, WNT5A, PRKAR2A, IRAK1, PIK3R4, XYLT1, MTCH1, STAT3, DDX27, GOLGA8A, CCNE2, MYLK3, DCUN1D2, TMPRSS11E, MYO16, DPPA4, NMU, JTB, RPL10, UBE2D4, SPTAN1, RAP1GAP2, NACA, MECP2,
EIF4A1, CATSPERB, CCR6, PPIA, SLBP, POGLUT1, COMMD9, PPIF, SPATA2, NECAP2, ZNF232, ADAMTS20, RFX5, HMGB3, STMN4, ZNF529, ATF6, CTSV, BEGAIN, MNX1, RPL37A, B4GALT6, POLE3, PPA1, RPL12,
TFDP2, GABRA6, HCCS, SLC7A6, SAYSD1, HPCAL4, PUS3, TSPYL4, ERO1A, RHEBP1, BTBD7, RGS5, TP53BP1, LINC02249, MRS2, PLOD2, CRYBA2, DNAJC9, TUBB2A, DMRT1, SEC14L1P1, EFHC2, USP27X, F11R, MTMR8,
EEF1A2, EPPK1, ABCA12, RPL13, TAAR2, TRPC6, CELA2B, TMOD2, LAD1, CXCL8, TRRAP, HEBP2, CDH12, NOX3, TRPM1, NONO, ZNF223, MXD1, NDUFB2-AS1, C1QBP, NISCH, ATP5F1A, MTMR7, BRWD1, ZDHHC17,
GABRE, SUSD6, PDIA5, RNF17, PAEP, NCBP1, ITGAE, USH2A, DDX46, BCL11A, LEFTY1, TMEM156, EIF2B1, CLSPN, PDE6C, NCAPG2, CD7, MARK3, PIGG, DNMT3B, KCNK5, IK, WNT4, RPLP0, TEX13A,
ACTR5, F2RL3, LITAF, SMPD2, AFDN-DT, PAXIP1, CLCF1, TBKBP1, PIERCE1, CRTAM, ZNF80, BCOR, ADCY1, BICD2, DHX32, NLGN4X, FKBPL, PELI2, TAF4, ARL4C, GNGT1, PHTF1, CSTF2, PPY, KLHL36,
SSH3, SNX7, ANKRD7, PDE3B, MBD4, SCUBE3, ETV1, CHGB, TNFSF11, NR4A2, DOK4, PNN, PLIN4, CA1, CRISP2, MNS1, NLRP2, ARMC9, ATP8A1, PHIP, PNLIPRP2, COX6A2, PLXNA3, DNAH17, CYB561,
POLDIP2, ATP9A, MYT1, ZNF571, ARIH2, SHQ1, MSX1, TPR, CCL7, SLC10A3
